Organism: Rattus norvegicus
Source: Enrichr library TG GATES 2020
Set type: genes differentially expressed in rat or human cells and tissues after a compound
Resource: https://toxico.nibiohn.go.jp/english/

Genes (30):
- Bhlha15 (basic helix-loop-helix family, member a15)
- Blm (BLM RecQ like helicase)
- Ccdc93 (CCC complex scaffolding subunit CCDC93)
- Cdkn2aip (CDKN2A interacting protein)
- Epb41 (erythrocyte membrane protein band 4.1)
- Exoc3l1 (exocyst complex component 3-like 1)
- Fabp5 (fatty acid binding protein 5)
- Glyatl2 (glycine-N-acyltransferase-like 2)
- H2AW
- Isg20 (interferon stimulated exonuclease gene 20)
- Itgae (integrin subunit alpha E)
- Mon2 (MON2 regulator of endosome-to-Golgi trafficking)
- Nr1i3 (nuclear receptor subfamily 1, group I, member 3)
- Pafah1b3 (platelet-activating factor acetylhydrolase 1b, catalytic subunit 3)
- Pcp4l1 (Purkinje cell protein 4-like 1)
- Pip4p2 (phosphatidylinositol-4,5-bisphosphate 4-phosphatase 2)
- Pkp2 (plakophilin 2)
- Plpp4 (phospholipid phosphatase 4)
- Prlr (prolactin receptor)
- Prrt2 (proline-rich transmembrane protein 2)
- Ptpn4 (protein tyrosine phosphatase, non-receptor type 4)
- Rell1 (RELT-like 1)
- RGD1309310
- Rgs4 (regulator of G-protein signaling 4)
- Scpep1 (serine carboxypeptidase 1)
- Slc16a6 (solute carrier family 16, member 6)
- Thrb (thyroid hormone receptor beta)
- Tspyl4 (TSPY-like 4)
- Uba5 (ubiquitin-like modifier activating enzyme 5)
- Usp42 (ubiquitin specific peptidase 42)

Gene list: 3hr meloxicam
